Organism: Homo sapiens
Source: Harmonizome dataset Tahoe Therapeutics Tahoe 100M Perturbation Atlas
Set type: drug perturbation
Association: gene-drug perturbation associations by differential expression of gene following drug perturbation
Measurement: gene expression by RNA-seq

Increased expression (100):
- ASPH (aspartate beta-hydroxylase)
- EFNA5 (ephrin A5)
- HSP90B1 (heat shock protein 90 beta family member 1)
- RPS12 (ribosomal protein S12)
- HSP90AA1 (heat shock protein 90 alpha family class A member 1)
- VIM (vimentin)
- HSP90AB1 (heat shock protein 90 alpha family class B member 1)
- RPS3 (ribosomal protein S3)
- LDHA (lactate dehydrogenase A)
- FTH1 (ferritin heavy chain 1)
- HSPD1 (heat shock protein family D (Hsp60) member 1)
- SERPINE2 (serpin family E member 2)
- SEMA3A (semaphorin 3A)
- CTSC (cathepsin C)
- GBE1 (1,4-alpha-glucan branching enzyme 1)
- PTMA (prothymosin alpha)
- TOP2A (DNA topoisomerase II alpha)
- TMSB10 (thymosin beta 10)
- FTL (ferritin light chain)
- MCL1 (MCL1 apoptosis regulator, BCL2 family member)
- ENO1 (enolase 1)
- PSD3 (pleckstrin and Sec7 domain containing 3)
- EPB41L3 (erythrocyte membrane protein band 4.1 like 3)
- RPL37A (ribosomal protein L37a)
- NRCAM (neuronal cell adhesion molecule)
- RPL26 (ribosomal protein L26)
- NPM1 (nucleophosmin 1)
- RACK1 (receptor for activated C kinase 1)
- S100A6 (S100 calcium binding protein A6)
- LIMCH1 (LIM and calponin homology domains 1)
- DDIT4 (DNA damage inducible transcript 4)
- B2M (beta-2-microglobulin)
- FNDC3B (fibronectin type III domain containing 3B)
- BZW1 (basic leucine zipper and W2 domains 1)
- SPTBN1 (spectrin beta, non-erythrocytic 1)
- PDGFA (platelet derived growth factor subunit A)
- DCBLD2 (discoidin, CUB and LCCL domain containing 2)
- NEK7 (NIMA related kinase 7)
- TRIO (trio Rho guanine nucleotide exchange factor)
- PDIA3 (protein disulfide isomerase family A member 3)
- FAM13A (family with sequence similarity 13 member A)
- SET (SET nuclear proto-oncogene)
- MKI67 (marker of proliferation Ki-67)
- CANX (calnexin)
- CSNK1A1 (casein kinase 1 alpha 1)
- RTN4 (reticulon 4)
- CSDE1 (cold shock domain containing E1)
- PGK1 (phosphoglycerate kinase 1)
- TBC1D8 (TBC1 domain family member 8)
- RAI1 (retinoic acid induced 1)
- RPL12 (ribosomal protein L12)
- SCD (stearoyl-CoA desaturase)
- KMT2C (lysine methyltransferase 2C)
- CENPF (centromere protein F)
- HILPDA (hypoxia inducible lipid droplet associated)
- ANXA2 (annexin A2)
- RPL13A (ribosomal protein L13a)
- BIRC6 (baculoviral IAP repeat containing 6)
- IGFBP3 (insulin like growth factor binding protein 3)
- RPS8 (ribosomal protein S8)
- ESYT2 (extended synaptotagmin 2)
- ANP32B (acidic nuclear phosphoprotein 32 family member B)
- USP9X (ubiquitin specific peptidase 9 X-linked)
- TPI1 (triosephosphate isomerase 1)
- RPL9 (ribosomal protein L9)
- RPS7 (ribosomal protein S7)
- RPS17 (ribosomal protein S17)
- CALM1 (calmodulin 1)
- RPS25 (ribosomal protein S25)
- RPS2 (ribosomal protein S2)
- HYOU1 (hypoxia up-regulated 1)
- FLNB (filamin B)
- ZNF292 (zinc finger protein 292)
- RPL17-C18orf32 (RPL17-C18orf32 readthrough)
- PFN1 (profilin 1)
- ERRFI1 (ERBB receptor feedback inhibitor 1)
- ITGB1 (integrin subunit beta 1)
- NAP1L1 (nucleosome assembly protein 1 like 1)
- AP1S3 (adaptor related protein complex 1 subunit sigma 3)
- RPL18 (ribosomal protein L18)
- MORF4L2 (mortality factor 4 like 2)
- MT2A (metallothionein 2A)
- KTN1 (kinectin 1)
- ANXA1 (annexin A1)
- BNIP3 (BCL2 interacting protein 3)
- MBNL1 (muscleblind like splicing regulator 1)
- IGF2BP3 (insulin like growth factor 2 mRNA binding protein 3)
- SERPINB2 (serpin family B member 2)
- CXCL8 (C-X-C motif chemokine ligand 8)
- SLC25A5 (solute carrier family 25 member 5)
- MYOF (myoferlin)
- WDFY2 (WD repeat and FYVE domain containing 2)
- SRRM2 (serine/arginine repetitive matrix 2)
- ARL6IP1 (ARL6 interacting reticulophagy regulator 1)
- KMT2E (lysine methyltransferase 2E (inactive))
- PRDX1 (peroxiredoxin 1)
- LMNA (lamin A/C)
- KIF5B (kinesin family member 5B)
- PTPN12 (protein tyrosine phosphatase non-receptor type 12)
- EIF3A (eukaryotic translation initiation factor 3 subunit A)

Decreased expression (100):
- GAPDH (glyceraldehyde-3-phosphate dehydrogenase)
- PDE4D (phosphodiesterase 4D)
- CD55 (CD55 molecule (Cromer blood group))
- PDE3A (phosphodiesterase 3A)
- PDE10A (phosphodiesterase 10A)
- PITPNC1 (phosphatidylinositol transfer protein cytoplasmic 1)
- TM4SF1 (transmembrane 4 L six family member 1)
- DPP10 (dipeptidyl peptidase like 10)
- ADGRD1 (adhesion G protein-coupled receptor D1)
- RPS23 (ribosomal protein S23)
- SPOCK1 (SPARC (osteonectin), cwcv and kazal like domains proteoglycan 1)
- RPL35A (ribosomal protein L35a)
- P3H2 (prolyl 3-hydroxylase 2)
- GDA (guanine deaminase)
- CDH13 (cadherin 13)
- FN1 (fibronectin 1)
- CDH11 (cadherin 11)
- TBXT (T-box transcription factor T)
- ACTG1 (actin gamma 1)
- UBC (ubiquitin C)
- S100A10 (S100 calcium binding protein A10)
- CYP1B1 (cytochrome P450 family 1 subfamily B member 1)
- GRAMD1B (GRAM domain containing 1B)
- WARS1 (tryptophanyl-tRNA synthetase 1)
- CACNA2D3 (calcium voltage-gated channel auxiliary subunit alpha2delta 3)
- PTPRM (protein tyrosine phosphatase receptor type M)
- NT5C2 (5'-nucleotidase, cytosolic II)
- ADARB2 (adenosine deaminase RNA specific B2 (inactive))
- KIAA0825 (KIAA0825)
- FMNL2 (formin like 2)
- SVIL (supervillin)
- TTC28 (tetratricopeptide repeat domain 28)
- PM20D1 (peptidase M20 domain containing 1)
- PDLIM5 (PDZ and LIM domain 5)
- ASTN2 (astrotactin 2)
- FNDC3A (fibronectin type III domain containing 3A)
- RPS19 (ribosomal protein S19)
- RPL34 (ribosomal protein L34)
- RPS21 (ribosomal protein S21)
- EXT1 (exostosin glycosyltransferase 1)
- ITPK1 (inositol-tetrakisphosphate 1-kinase)
- ERC2 (ELKS/RAB6-interacting/CAST family member 2)
- PDE1A (phosphodiesterase 1A)
- TENM2 (teneurin transmembrane protein 2)
- SLC7A2 (solute carrier family 7 member 2)
- AGTPBP1 (ATP/GTP binding carboxypeptidase 1)
- SOX4 (SRY-box transcription factor 4)
- CADM2 (cell adhesion molecule 2)
- RPL8 (ribosomal protein L8)
- PRKN (parkin RBR E3 ubiquitin protein ligase)
- TENM3 (teneurin transmembrane protein 3)
- HERC4 (HECT and RLD domain containing E3 ubiquitin protein ligase 4)
- RPS15 (ribosomal protein S15)
- DOCK5 (dedicator of cytokinesis 5)
- CUX1 (cut like homeobox 1)
- UNC5D (unc-5 netrin receptor D)
- RPL32 (ribosomal protein L32)
- IFIH1 (interferon induced with helicase C domain 1)
- NALF1 (NALCN channel auxiliary factor 1)
- AGAP1 (ArfGAP with GTPase domain, ankyrin repeat and PH domain 1)
- TXNRD1 (thioredoxin reductase 1)
- MAML3 (mastermind like transcriptional coactivator 3)
- ANTXR1 (ANTXR cell adhesion molecule 1)
- CMSS1 (cms1 ribosomal small subunit homolog)
- RPH3AL (rabphilin 3A like (without C2 domains))
- MAP7 (microtubule associated protein 7)
- SMYD3 (SET and MYND domain containing 3)
- SLC7A11 (solute carrier family 7 member 11)
- SMAD2 (SMAD family member 2)
- LSAMP (limbic system associated membrane protein)
- PCDH9 (protocadherin 9)
- OXSR1 (oxidative stress responsive kinase 1)
- MKLN1 (muskelin 1)
- AKAP13 (A-kinase anchoring protein 13)
- STEAP1B (STEAP family member 1B)
- PLCB1 (phospholipase C beta 1)
- NTN4 (netrin 4)
- AHNAK (AHNAK nucleoprotein)
- AEBP2 (AE binding protein 2)
- PLEKHA5 (pleckstrin homology domain containing A5)
- ATP5F1B (ATP synthase F1 subunit beta)
- DOCK4 (dedicator of cytokinesis 4)
- RPL38 (ribosomal protein L38)
- MGST1 (microsomal glutathione S-transferase 1)
- XPR1 (xenotropic and polytropic retrovirus receptor 1)
- GNB1 (G protein subunit beta 1)
- MAP4K4 (mitogen-activated protein kinase kinase kinase kinase 4)
- RBM39 (RNA binding motif protein 39)
- EIF1 (eukaryotic translation initiation factor 1)
- AUTS2 (activator of transcription and developmental regulator AUTS2)
- MFSD12 (major facilitator superfamily domain containing 12)
- VTI1A (vesicle transport through interaction with t-SNAREs 1A)
- ITGA2 (integrin subunit alpha 2)
- SORBS2 (sorbin and SH3 domain containing 2)
- NR4A1 (nuclear receptor subfamily 4 group A member 1)
- SLC39A8 (solute carrier family 39 member 8)
- RBMX (RNA binding motif protein X-linked)
- IMMP2L (inner mitochondrial membrane peptidase subunit 2)
- FSTL4 (follistatin like 4)
- ALPK2 (alpha kinase 2)

Set: Tetracycline (hydrochloride)_NCI-H460
Tetracycline (hydrochloride) perturbation in NCI-H460 cell line (Tahoe Therapeutics)
